Gene set: HEXB
Species: Homo sapiens
Database: Harmonizome dataset CM4AI KOLF21J CRISPRi Gene Perturbation Atlas
Description: hexosaminidase B (beta polypeptide). Hexosaminidase B is the beta subunit of the lysosomal enzyme beta-hexosaminidase that, together with the cofactor GM2 activator protein, catalyzes the degradation of the ganglioside GM2, and other molecules containing terminal N-acetyl hexosamines. Beta-hexosaminidase is composed of two subunits, alpha and beta, which are encoded by separate genes. Both beta-hexosaminidase alpha and beta subunits are members of family 20 of glycosyl hydrolases. Mutations in the alpha or beta subunit genes lead to an accumulation of GM2 ganglioside in neurons and neurodegenerative disorders termed the GM2 gangliosidoses. Beta subunit gene mutations lead to Sandhoff disease (GM2-gangliosidosis type II). Alternatively spliced transcript variants encoding different isoforms have been found for this gene. [provided by RefSeq, May 2014] (NCBI Entrez Gene Database, 3074)
Set type: gene perturbation
Association: gene-gene perturbation associations by differential expression of gene A following perturbation of gene B
Measurement: gene expression by RNA-seq

Increased expression (200):
WDR38, HEATR9, OR52A5, CELF6, TMEM176B, UGT1A8, ZNF467, KRT20, PKD1L1, MYBPC1, IGFL3, CTRC, PTPRH, SLFN14, RAB44, DDX43, ZNF99, P2RY4, TMPRSS11A, ALB, ROBO4, VSTM2A, GJA10, SPDYE11, SHE,
ADAT3, LONRF3, LRRC63, HBZ, CRYGN, MPL, CPLX3, C8orf74, OCSTAMP, LYVE1, CD300A, RSPO1, MFAP5, FCRL5, TRIM77, PTGFR, TNS4, KCNE4, AIPL1, C1orf87, CSNK2A2IP, PLAAT4, RAB6D, ODAD1, OR10H1,
AVPR1B, AANAT, SPI1, DUSP8, SLC2A5, PLAAT2, PEAK3, CIMIP7, CIMIP3, CFAP97D2, SRARP, H4C15, SMIM45, OR52P1, FYB2, EZHIP, LMNTD1, TMPRSS6, TACR2, CCR9, CCR8, FOXI2, PRR18, SH3TC1, CYP3A4,
OR7C1, TUBA3D, PGLYRP2, SAA4, FOXC1, MYPN, DOK7, XKR3, OR52E5, ARMCX5-GPRASP2, GPR85, CAPN8, LRRC3C, CFAP99, CHRNA10, DNAJC22, CST4, EFCAB9, EHF, ADGRA1, AQP7, AQP6, CRYBB3, SMIM23, TTLL10,
MYF6, AGR2, SMYD1, PAG1, TBPL2, SMIM22, WFIKKN2, APOH, ACOX2, CYP2A6, F2RL3, CPA5, SLC6A20, TCAP, CYP2D6, LRRC25, SLC25A31, SERPINB7, SMPD3, OR52N5, PRH2, TF, NPBWR1, TCP11X2, APOC2,
CD248, CLEC18C, ISL1, PLA1A, FSHR, RAD9B, SCN3A, APOL3, TDO2, CD80, ZC2HC1B, CLCNKB, HTR4, TTC36, TGM1, SLX1A, DKK2, MYOZ2, FOXG1, MMP13, SOST, TCN1, TLDC2, TULP2, LST1,
TECRL, GPR45, EN1, AQP10, GAD2, CAMK1G, PPAN, PNMA8B, MRPL27, RFTN1, RSPH10B2, AADACL3, TMEM61, ELOVL2, TLE2, KDELR2, KIF19, DGKB, GYPC, TWF2, SPOUT1, PJA1, ZNF672, SENP6, ENO1,
FBXO41, TOMM34, OSBP, KCNC1, TCEAL2, BST1, GRM5, ZNF552, COX5B, KAT6A, NCR3LG1, EMSY, ADCY4, TFAP2E, AIRIM, RABGEF1, NMBR, NOAZFP, SULF2, PSMB10, SLC30A8, EIF1, ASAH2B, MORC2, DEK

Decreased expression (89):
AIFM3 TBX20 SPINT4 DDX47 LPA TEX101 TGM2 SLCO1C1 HAPLN2 SLC10A4 ACOT12 HES4 ELMO3 BMP8B TNNI1 PON1 PTGER3 C1orf116 FABP12 CRIP1 HSPB6 NUTM2G IL6ST-DT AJM1 PCDHAC1
CCN5 ITGB3 ITPRID1 CFAP157 MYEOV APOB CCDC177 MPPED1 SIDT1 LRRC26 CCDC102A FKBPL AKAP5 CEL UNC93A CDK15 PDE9A CARMIL3 DACT3 JRKL H4C4 HCFC1 STAT1 ZMYND19 FMNL2
MSN WDR44 CCDC47 MATK NDUFA2 PRKAR2A PDLIM1 POGZ VPS13B RGS14 ITIH4 BICDL1 RASA4 CMTM2 TTLL9 OR4D1 TUBG1 EBI3 EMD FOSL2 BEST1 TNN ZNF107 CHM NLN
MT1X BMERB1 GARRE1 UBR4 ISG20L2 MOCS1 RNF145 FAM120A SUCLG2 LOXL3 GAPVD1 SLC30A10 CDKL1 MRPS30
